Organism: Mus musculus
Source: Enrichr library RNAseq Automatic GEO Signatures Mouse
Set type: genes differentially expressed between conditions of a GEO RNA-seq study

Up-regulated or higher (250):
2510009E07Rik Adgra3 Adgrg5 AI661453 Alcam Als2 Ank2 Ankrd35 Anpep Antxr1 Anxa2 Anxa3 Anxa8 Arhgef16 Arhgef5 Armcx3 Arrb1 Atp10a Atp10d Atp1a2 Atxn1l AW551984 B4galt4 Bag2 Basp1
BC067074 Bnipl Bspry C1s1 Ca12 Cadps2 Capn2 Casp8 Ccdc141 Ccdc50 Ccnd2 Cd248 Cd24a Cd55 Cdh2 Cdhr1 Ceacam1 Celsr2 Cfap43 Chrna4 Cldn3 Cntln Col2a1 Col5a2 Cpne8
Crisp1 Csk Ctdspl Cxcl17 Cyp2s1 Cyp4f39 D630045J12Rik Dnmt3a Ecm1 Eeig2 Efnb1 Eif4g3 Eml1 Endod1 Epdr1 Ephb1 Eras Evc Evc2 Faap100 Fam110d Fam171a1 Fat2 Fdx2 Fgfrl1
Fignl2 Foxp1 Fras1 Fzd2 Gad1 Galnt7 Gap43 Gba2 Gdpd3 Gja1 Gli1 Glod5 Gm11427 GM21967 Gm38392 Gm9732 Gna14 Gne Grm4 Gyg1 Hck Hdgfl3 Heg1 Hhip Hs6st2
Hsd17b7 Ica1 Igf2 Igfbp3 Igsf9 Il18bp Ina Inpp5j Insr Itpkb Jcad Kdm5d Kif26a Krt8 Krtdap Lamb3 Lbh Ldlrad3 Lin28b Lrfn3 Lrrc41 Lrrc75a Lrrc8c Lrrfip1 Lrrk1
Macir Map2 Map3k20 Map3k4 Mapkapk3 Megf11 Mest Mgat5b Mmp23 Mocos Mpdz Mrc1 Mroh2a Msl1 Mt4 Mthfd2l Nceh1 Ndn Nfkb1 Ngfr Nin Nkx6-3 Nlgn3 Noct Notch1
Notch2 Nrk Nt5e Ntn1 Nudt10 Nudt11 Opn3 P3h3 Patj Pea15a Peg10 Peg3 Perp Phlda2 Phldb1 Pitpnm2 Plbd1 Plch1 Plcl2 Plekha6 Plekhg2 Pnp Pof1b Pomgnt2 Pop1
Ppfibp1 Ppm1h Prkar2b Prr7 Prrt3 Pth1r Ptprd Ptprm Pxdn Pxylp1 Pygl Qsox2 Rab11fip2 Rab32 Rab3gap1 Rab8b Rcbtb2 Rgs12 Rhbg Rhoq Rin1 Ror1 Rpl10l Satb1 Sc5d
Sema4d Sfn Sgce Sgms2 Sgpp1 Sh3bgrl Sh3pxd2a Sh3pxd2b Shtn1 Slc12a8 Slc1a3 Slc25a24 Slc38a6 Slc43a3 Slit3 Spsb4 Stau2 Synj2 Tbc1d4 Tbc1d5 Tbx4 Tcaf1 Tcf12 Tgfb2 Thsd1
Tiam1 Tmem132a Tmem151a Tmem266 Tmem267 TMEM28 Trim44 Trim47 Tspan1 Tspan6 Ttc21b Ttll4 Ube2ql1 Ubtd2 Uhrf2 Ulk2 Uri1 Vax2 Wls Zbtb7c Zfhx4 Zfp365 Zfp423 Zfp521 Zfyve9

Down-regulated or lower (250):
Rasa3, Snx5, Slc27a2, Rec114, Xlr3a, Klk8, Acsf2, Dazl, Auh, Gpat2, Actl6a, Lmna, Ap3b1, Ncoa4-ps, Armcx2, Slc4a5, Sec14l2, Aurkc, Hormad2, H2-Eb1, Natd1, Sap25, Liph, Bphl, Hebp1,
Eddm13, Oas1a, Slc2a8, Arl6ip1, Dnmt3l, Xlr4a, Lmo7, Nos1, Eps8, Dppa3, Unc13b, Ppp2r2c, C130074G19Rik, Snhg11, Ube2c, Nup62cl, Pfkp, Khdc3, Mmrn2, Slc5a11, Uchl1, Iqcg, Il6ra, Tnni1, 2510002D24Rik,
Fxyd6, Cnot3, Hormad1, Bmerb1, Slc38a4, Pkd2l1, Myh14, Osbpl1a, AC149090.1, Gm15459, Fbxl12, Tmeff1, Cd59a, Bin2, Gm8116, Slc30a2, Uchl3, Cdo1, Egfl6, Myof, Tbc1d13, Amph, Haus1, Adam23, Mapk8ip2,
Prrc1, Sarm1, Xlr4b, Cd38, Manbal, Abcg1, Sat1, Arl14epl, Pla2g1b, Sptbn4, Clip4, Pcna-ps2, Mtmr14, Pola1, Coro2b, Gpc3, Tomm20, Ash2l, Clybl, Lmnb1, Elobl, Cnpy1, Lonp2, Tuba3a, Grina,
Plagl1, Gng2, Myh7b, Dynlt1b, Ddc, Psme4, Rhox5, Slc6a6, Fam25a, Psmg1, Pgm1, Ablim1, Deptor, Tspan13, Ltbp4, Fam178b, Jam3, Nherf2, Nlrp4f, Msh2, Vim, Klk1, Snn, Camk2b, Crxos,
Plcb4, Casp9, Pmel, Arhgap30, Ddah1, Fads6, Agtrap, Oas1g, Gpa33, Cnot1, Ubxn1, Hspb1, Rlbp1, Fanci, Tex14, Smtnl1, Cald1, Mta3, Fkbp6, Ktn1, Rnf17, Abcc4, Col18a1, Sohlh2, Aldh1l1,
Rbmxl2, Glrx, Mme, Rasa4, Llgl2, Manba, Smarca5, Mcm5, Ca8, 2300002M23Rik, Aox3, Lama1, Lrrc2, Fbxw17, Stk31, Cbx7, Cripto, 2210016L21Rik, Xlr5b, Ube2l6, Vwf, Mmab, Tmem40, Nusap1, Dnah8,
Apod, Abcb1b, Gm7993, Sult6b1, Ak4, Pgc, Cdh4, Hif3a, Rnf167, Mid1, Dppa5a, Fam234b, Mical1, M1ap, Etv4, Ly75, Rpl22l1, Apobec3, Upp1, Tmem81, Tfrc, Mcf2, Lama3, Zfp264, Farsa,
Myo1a, RP23-179K7.3, Fkbp3, Pla2g4e, 2210409E12Rik, Xlr3b, Dpys, Mpc1, Acox3, Abcc5, Cbs, Gss, Smarcd3, Bex1, Impdh2, Sugt1, Ccnd3, Sorl1, Acp6, Ubxn2a, Foxred2, Myl4, Trpm1, Pnma5, Palm3,
Mtus2, Septin1, Morc1, Csrp2, Rapsn, Adrb3, Babam1, Sh3gl3, E2f4, Spta1, Acsbg3, Fblim1, AC152063.15, Slc7a3, Bex4, Rap1gap, Ooep, Tcl1, Naa35, Eif2s2, Pbx1, Dnase2a, Nasp, Prrg3, Accsl

Set: Deposited Specify Cytoplasmic Turnover GSE86336 1
Study: GSE86336
